CPC013 A549 24H-s1154-10.0
Homo sapiens, Enrichr library LINCS L1000 Chem Pert

Set type: genes differentially expressed after treatment with a drug or compound
Resource: https://clue.io/

Up-regulated or higher (56):
NUSAP1, DNAI2, TCFL5, CD86, NTRK2, PTH, KRT10, SNCA, APOE, ACSF2, ITPR2, WSB1, LOC100508797, TAOK2, ZSCAN32, DCAF11, ALMS1, PGGT1B, BBIP1, CCHCR1, ITGA8, PKLR, TAPBPL, ABHD6, RASGRF1,
ENDOU, NPAS2, PPP1R9A, GNAT1, IL21R, RAB11FIP2, PROM1, RRS1, TAF6, ATP6V1E1, NFKBIB, PICALM, SYNRG, AKR1B1, DGCR6L, LEPR, ZWINT, KCNK15, CAPZA2, MAP4K5, NOL3, DNASE2, LHCGR, IL22RA1, NALF2,
NAV2, ARSD, RPP38, DCSTAMP, TCTN3, TCF12

Down-regulated or lower (33):
ADCY2, ARHGDIB, ATN1, ATP5MJ, BTBD7, CA14, CASP10, CHD7, CORO1A, EPS8, GNPDA1, GYG2, HAGH, IGHM, ITGB3, JMJD6, KAT7, KHDRBS3, MAU2, MBNL2, MRPS2, NPBWR2, OXCT1, PMP22, PRY,
SNHG20, ZMIZ1, ZNF586, ZPBP, ZSCAN12, ZSCAN16, ZYX, ZZEF1
